tubocurarine chloride-1738
Homo sapiens, Harmonizome dataset CMAP Signatures of Differentially Expressed Genes for Small Molecules

Set type: small molecule perturbation
Association: gene-small molecule associations by differential expression of gene following small molecule perturbation
Measurement: gene expression by microarray

Increased expression (99):
ACKR5 ACOT11 ADAM15 AFF1 AKR1C1 AP4M1 APOM ARHGEF9 ATG4B ATOSB ATP10D B4GALNT1 BICDL1 C1QTNF3 CADM3 CASP10 CCR5 CD177 CD68 CDK6 CEP152 CLN6 CNTNAP1 COL6A1 CRAT
DLK2 EDRF1 ERN2 FAM171A1 FES FH GBA1LP GEMIN6 GFOD2 GJD2 GLB1L2 GNAO1 HAO2 HK2 HNF1A HSPB6 HTR1F HYAL2 HYI IGKV1D-13 ITGAX ITGB5 KAT8 KDELR3 KRT18
LARP7 LINC00312 MADCAM1 MAML3 MARCKS MB MCC MMP19 MOB3B MPZL1 MYRF NIPAL2 NOP16 NOSIP NTF3 OR10H1 P2RY4 PER1 PIAS4 PIK3IP1 PLCB1 PRY RANBP3 RECK RPL27A
RPL37A RPLP2 RPS11 RPS4Y1 SCAF4 SERPINI2 SEZ6L SH2D1A SHB SIGLEC1 SLC8B1 SOD3 SPOCK2 SUGP1 TCTN1 TFCP2L1 TFE3 THBS3 TNFRSF21 UBE2O YLPM1 ZBTB40 ZC3H13 ZNRD2

Decreased expression (100):
NOD1, MDN1, BCOR, POLR2F, GPR183, B3GNT2, ZNF189, VCPKMT, DPYD, MORC3, MT1HL1, HAT1, XAF1, PNRC1, SEMA4D, GATC, ANKRD11, MPV17, MTHFS, RPRD2, DIXDC1, ZNF268, COPS7B, PTBP2, TARBP2,
PNPLA6, ZNF529, PPP1R8, PIP5K1C, STK39, TRAPPC11, CLDN15, FBXW4, RBM14, CETN2, PARG, NEU1, VPS39, RFPL3, SEC61B, METTL25B, PCNX4, DNAJC3, ZNF432, MYL12A, SLC50A1, MAFB, MAGOHB, PPWD1, UGGT2,
NOTCH1, HIRA, PRPF19, LAS1L, BANP, TMEM38B, UBAC1, ZNF212, CBFA2T3, NME3, LMAN2L, HEATR3, PHLPP1, SLC2A4RG, PAQR3, EGR3, USP24, MRPL19, NDUFA7, NOC2L, GINS2, SNX6, SNX17, PIP4K2C, NRBF2,
CRY1, MBIP, TTI2, DERL2, PKMYT1, PLA2G4A, GMIP, ZNF124, GNAZ, XRCC1, POLD4, SH3GL1, SHTN1, TVP23B, TOPORS, CD33, TAF12, HSPBAP1, TSPAN32, CERT1, ADPRM, NVL, ALDH18A1, INO80D, CDC7
